Organism: Homo sapiens
Source: Enrichr library LINCS L1000 Chem Pert
Set type: genes differentially expressed after treatment with a drug or compound
Resource: https://clue.io/

Up-regulated or higher (98):
- AASS (aminoadipate-semialdehyde synthase)
- ABCA1 (ATP binding cassette subfamily A member 1)
- ABCA5 (ATP binding cassette subfamily A member 5)
- ACTG1 (actin gamma 1)
- ADH5 (alcohol dehydrogenase 5 (class III), chi polypeptide)
- ADRA1A (adrenoceptor alpha 1A)
- AHNAK (AHNAK nucleoprotein)
- ALDOB (aldolase, fructose-bisphosphate B)
- AMDHD2 (amidohydrolase domain containing 2)
- ANKRA2 (ankyrin repeat family A member 2)
- ANKRD12 (ankyrin repeat domain 12)
- AP1M2 (adaptor related protein complex 1 subunit mu 2)
- APEH (acylaminoacyl-peptide hydrolase)
- APOE (apolipoprotein E)
- AQP1 (aquaporin 1 (Colton blood group))
- ARHGAP25 (Rho GTPase activating protein 25)
- ARPC2 (actin related protein 2/3 complex subunit 2)
- ASB4 (ankyrin repeat and SOCS box containing 4)
- ATP1A1 (ATPase Na+/K+ transporting subunit alpha 1)
- ATP6V1E1 (ATPase H+ transporting V1 subunit E1)
- BATF (basic leucine zipper ATF-like transcription factor)
- BBS4 (Bardet-Biedl syndrome 4)
- BIRC3 (baculoviral IAP repeat containing 3)
- BNC2 (basonuclin zinc finger protein 2)
- BRAP (BRCA1 associated protein)
- CACNG4 (calcium voltage-gated channel auxiliary subunit gamma 4)
- CACNG5 (calcium voltage-gated channel auxiliary subunit gamma 5)
- CAPG (capping actin protein, gelsolin like)
- CASKIN2 (CASK interacting protein 2)
- CAV2 (caveolin 2)
- CCDC106 (coiled-coil domain containing 106)
- CCL25 (C-C motif chemokine ligand 25)
- CCR9 (C-C motif chemokine receptor 9)
- CD81 (CD81 molecule)
- CDC40 (cell division cycle 40)
- CDH15 (cadherin 15)
- CDHR1 (cadherin related family member 1)
- CEP68 (centrosomal protein 68)
- CEP76 (centrosomal protein 76)
- CLN3 (CLN3 lysosomal/endosomal transmembrane protein, battenin)
- CLU (clusterin)
- CNPY2 (canopy FGF signaling regulator 2)
- COL1A1 (collagen type I alpha 1 chain)
- CREB1 (cAMP responsive element binding protein 1)
- CREBL2 (cAMP responsive element binding protein like 2)
- CTRB2 (chymotrypsinogen B2)
- CYLD (CYLD lysine 63 deubiquitinase)
- DCTD (dCMP deaminase)
- DDX31 (DEAD-box helicase 31)
- DICER1 (dicer 1, ribonuclease III)
- DNAI2 (dynein axonemal intermediate chain 2)
- DPYSL3 (dihydropyrimidinase like 3)
- DSG2 (desmoglein 2)
- EDEM3 (ER degradation enhancing alpha-mannosidase like protein 3)
- EHMT1 (euchromatic histone lysine methyltransferase 1)
- ENSA (endosulfine alpha)
- EP300 (EP300 lysine acetyltransferase)
- EPHA3 (EPH receptor A3)
- ERGIC3 (ERGIC and golgi 3)
- ERLIN1 (ER lipid raft associated 1)
- ESR1 (estrogen receptor 1)
- FAIM (Fas apoptotic inhibitory molecule)
- FAM149B1 (family with sequence similarity 149 member B1)
- FAM234B (family with sequence similarity 234 member B)
- FAM53C (family with sequence similarity 53 member C)
- FBXL12 (F-box and leucine rich repeat protein 12)
- FDFT1 (farnesyl-diphosphate farnesyltransferase 1)
- FOXC2 (forkhead box C2)
- GABRB3 (gamma-aminobutyric acid type A receptor subunit beta3)
- GAPDH (glyceraldehyde-3-phosphate dehydrogenase)
- GHR (growth hormone receptor)
- GLI2 (GLI family zinc finger 2)
- GPC1 (glypican 1)
- HDC (histidine decarboxylase)
- HERC6 (HECT and RLD domain containing E3 ubiquitin protein ligase family member 6)
- HNF4G (hepatocyte nuclear factor 4 gamma)
- HNRNPH2 (heterogeneous nuclear ribonucleoprotein H2)
- HSD17B11 (hydroxysteroid 17-beta dehydrogenase 11)
- HSP90B1 (heat shock protein 90 beta family member 1)
- IGHM (immunoglobulin heavy constant mu)
- JPT2 (Jupiter microtubule associated homolog 2)
- LIMCH1 (LIM and calponin homology domains 1)
- MIA2 (MIA SH3 domain ER export factor 2)
- NPM1 (nucleophosmin 1)
- NREP (neuronal regeneration related protein)
- PKP3 (plakophilin 3)
- PMM2 (phosphomannomutase 2)
- PTK2B (protein tyrosine kinase 2 beta)
- REEP5 (receptor accessory protein 5)
- SH3BP5 (SH3 domain binding protein 5)
- SMC1A (structural maintenance of chromosomes 1A)
- STIMATE (STIM activating enhancer)
- SYNGR3 (synaptogyrin 3)
- TLCD3A (TLC domain containing 3A)
- UBQLN2 (ubiquilin 2)
- VAV3 (vav guanine nucleotide exchange factor 3)
- XYLB (xylulokinase)
- ZNF586 (zinc finger protein 586)

Down-regulated or lower (78):
- ABR (ABR activator of RhoGEF and GTPase)
- ADAM5 (ADAM metallopeptidase domain 5 (pseudogene))
- ADCY1 (adenylate cyclase 1)
- ADD3 (adducin 3)
- AFF1 (ALF transcription elongation factor 1)
- AHCYL2 (adenosylhomocysteinase like 2)
- ALDH3B1 (aldehyde dehydrogenase 3 family member B1)
- ALDH6A1 (aldehyde dehydrogenase 6 family member A1)
- ALG8 (ALG8 alpha-1,3-glucosyltransferase)
- ANK1 (ankyrin 1)
- ANXA2P3 (annexin A2 pseudogene 3)
- APBB2 (amyloid beta precursor protein binding family B member 2)
- APOE (apolipoprotein E)
- ARL1 (ARF like GTPase 1)
- ARL6IP4 (ARF like GTPase 6 interacting protein 4)
- ASS1 (argininosuccinate synthase 1)
- ATP2A3 (ATPase sarcoplasmic/endoplasmic reticulum Ca2+ transporting 3)
- ATP6V0A1 (ATPase H+ transporting V0 subunit a1)
- BABAM2 (BRISC and BRCA1 A complex member 2)
- BAD (BCL2 associated agonist of cell death)
- BCAR3 (BCAR3 adaptor protein, NSP family member)
- BCKDHB (branched chain keto acid dehydrogenase E1 subunit beta)
- BCL6 (BCL6 transcription repressor)
- BRD3 (bromodomain containing 3)
- BTN3A1 (butyrophilin subfamily 3 member A1)
- CCL22 (C-C motif chemokine ligand 22)
- CD47 (CD47 molecule)
- CD80 (CD80 molecule)
- CDC16 (cell division cycle 16)
- COL4A3 (collagen type IV alpha 3 chain)
- CPSF7 (cleavage and polyadenylation specific factor 7)
- CTSD (cathepsin D)
- CTSE (cathepsin E)
- DCAKD (dephospho-CoA kinase domain containing)
- DEFB1 (defensin beta 1)
- DYNLL1 (dynein light chain LC8-type 1)
- EBP (EBP cholestenol delta-isomerase)
- EIF4EBP1 (eukaryotic translation initiation factor 4E binding protein 1)
- EIF5A (eukaryotic translation initiation factor 5A)
- FBXW4P1 (F-box and WD repeat domain containing 4 pseudogene 1)
- FTSJ1 (FtsJ RNA 2'-O-methyltransferase 1)
- FUT9 (fucosyltransferase 9)
- FXYD3 (FXYD domain containing ion transport regulator 3)
- FZR1 (fizzy and cell division cycle 20 related 1)
- GABBR1 (gamma-aminobutyric acid type B receptor subunit 1)
- GABBR2 (gamma-aminobutyric acid type B receptor subunit 2)
- GFI1B (growth factor independent 1B transcriptional repressor)
- GNAO1 (G protein subunit alpha o1)
- GPATCH3 (G-patch domain containing 3)
- GPR161 (G protein-coupled receptor 161)
- HAVCR1 (hepatitis A virus cellular receptor 1)
- HBB (hemoglobin subunit beta)
- HYOU1 (hypoxia up-regulated 1)
- IKBKB (inhibitor of nuclear factor kappa B kinase subunit beta)
- IRF5 (interferon regulatory factor 5)
- ITPR1 (inositol 1,4,5-trisphosphate receptor type 1)
- KCNK15 (potassium two pore domain channel subfamily K member 15)
- KIFBP (kinesin family binding protein)
- KYAT3 (kynurenine aminotransferase 3)
- LHCGR (luteinizing hormone/choriogonadotropin receptor)
- LSR (lipolysis stimulated lipoprotein receptor)
- MIF (macrophage migration inhibitory factor)
- MNAT1 (MNAT1 component of CDK activating kinase)
- MPP3 (MAGUK p55 scaffold protein 3)
- NAV2 (neuron navigator 2)
- NFIL3 (nuclear factor, interleukin 3 regulated)
- NRSN2 (neurensin 2)
- OXCT1 (3-oxoacid CoA-transferase 1)
- PAFAH1B3 (platelet activating factor acetylhydrolase 1b catalytic subunit 3)
- PPFIBP2 (PPFIB scaffold protein 2)
- RAB27A (RAB27A, member RAS oncogene family)
- SACK1E (scaffolding CK1 anchoring protein E)
- STAT5B (signal transducer and activator of transcription 5B)
- TBC1D31 (TBC1 domain family member 31)
- TIMM17B (translocase of inner mitochondrial membrane 17B)
- TRAM2 (translocation associated membrane protein 2)
- YRDC (yrdC N6-threonylcarbamoyltransferase domain containing)
- ZC2HC1C (zinc finger C2HC-type containing 1C)

Gene set: CPC013 MCF7 24H-BRD-K80346834-10.0
